Organism: Homo sapiens
Source: Enrichr library RNAseq Automatic GEO Signatures Human
Set type: genes differentially expressed between conditions of a GEO RNA-seq study

Up-regulated or higher (250):
DST, SORL1, HMCN1, RP11-463D19.2, MTCL2, RP11-252A24.2, DIPK1B, SIPA1L3, TET3, NSFP1, PCDHGA4, RERE, WDFY3, CASZ1, MPV17L, RP11-274B21.12, LRRK1, NBPF20, CEP170B, NR4A2, BLTP1, DMXL1, NPIPB5, RP11-291L22.9, TCAF1P1,
AC255361.1, TP53INP2, PFN1P2, BICRA, MIDEAS, NCOA2, HTT, SPEN, ZNF469, CICP27, RP11-101E3.5, SZT2, RNF213, FREM2, RP11-384K6.6, CH17-431G21.1, PCDHB13, SMG1, CLSTN2, NR4A1, TRERF1, EP400, CIT, TAOK1, NEURL1B,
LRP1, SLC7A11, RP11-717K11.2, HIPK2, RP11-458D21.5, ITGAV, CCDC144BP, NPIPB4, SPATA46, H6PD, DSP, BAZ2A, TNXB, LINC01347, RP11-350J20.9, AC096949.1, SPDYE6, MUC6, SPDYE2B, RP11-468E2.2, SPDYE16, SEMA5A, GTF2IP20, CTAGE15, SRPK3,
KIAA1217, VPS13B, DOP1B, SSPOP, AC002985.3, UBN2, KMT2D, SPDYE2, NFIX, BCL9L, TMEM131, BAHCC1, SETD1B, CDH4, VPS13C, FOXK1, PRR12, ZNF587, VPS13A, RP11-206L10.2, HIGD1AP1, NFAT5, PPP1R12B, KMT2B, EP300,
CREB3L2, CTC-429P9.4, AC234582.1, DNMBP, H2BC18, SMCR8, ANKRD20A5P, KMT2A, PCNT, IGF2R, RGPD8, RP11-603B24.2, HSPD1P11, FAT1, MICOS10-NBL1, TRIM66, ABC13-47488600E17.1, TNRC18, KCNC3, ZZEF1, KIAA1671, CELSR2, MROH1, HTATSF1P2, ARHGAP35,
FRAS1, CPEB4, SRCAP, WASH5P, KIAA1549, NBPF1, SHANK2, CEP350, FMN1, NOTCH2NLA, FOSB, UBR4, RP11-274B21.4, PHC3, RAB43P1, SMG1P4, AFF4, MLXIP, POMK, CH17-64J14.4, SPTBN1, ATP11A, AC008810.1, SPDYE5, ZBTB37,
NOTCH1, MUC5B, RP11-274B21.2, MNT, CELSR1, CH507-9B2.1, RP11-274B21.1, MAGI1, ZMIZ1, MACF1, ASXL2, GTF2IP13, HERC1, ADARB1, VPS13D, AKAP13, CICP14, TULP4, SEC16A, FBXW12, AC009120.3, ARFGEF3, H4C16, TATDN2P2, HSPG2,
AC254944.1, AHNAK, LATS1, N4BP2, RP11-231C14.4, ITPR2, LTB4R2, AL135745.1, CRIPAK, KDM6B, FSCN2, ZNRF2P2, KIF14, GAS2L3, HUWE1, SMG1P1, PDPR, KMT2C, POLR2A, EPPK1, AGO2, MBD6, CMYA5, HECTD4, PRRC2B,
CICP16, DYNC1H1, CREBBP, ZBED6, PLEC, KAT6A, ARHGAP32, SYNE2, LAMA5, PRR36, RP11-108K14.8, AC008522.1, BIRC6, ASH1L, NUS1P1, ARHGEF34P, ABHD2, LOC102724560, TEAD1, GTF2IP12, FUT9, MUC1, FOSL2, PKD1P1, AFAP1,
AC234582.2, POLR2J2, RP11-619A10.1, RREB1, SMG1P3, SYDE2, KNL1, FAM157A, TSSK4, RP11-1212A22.1, ARL2-SNX15, UTRN, RP11-544M22.13, RP11-20I23.1, PFN1P8, BTBD8, SECISBP2L, PHKA1P1, RP11-438J1.1, KLF6, SRGAP1, AKAP11, DDI2, CDC42BPB, ZIC4

Down-regulated or lower (250):
AC007318.5, AC009302.2, AC009950.1, AC110615.1, AC112497.1, AHSA1, AK2, AK6, AL513523.1, AL513523.2, ALKBH2, ANTKMT, AP003419.11, ARHGAP36, ARPIN-AP3S2, ATP5F1EP2, ATP5MK, ATP6V1F, AURKAIP1, BCCIP, BRIX1, BSCL2, BTG3, BUD31, C11orf98,
C12orf57, C1orf35, C6orf52, CAV1, CCDC12, CCDC34, CCDC85B, CCT8, CD59, CFAP20, CFAP298, CFDP1, CIAO2B, CLTB, CMSS1, CNPY2, COX16, COX6A1, CTB-102L5.4, CTC-487M23.8, CTD-2192J16.22, CTD-2369P2.12, CTD-2510F5.6, CTSH, CUEDC2,
CUTC, CWC15, CWF19L2, CXCR5, CYBA, CYSTM1, DMKN, DNAJA1, DNAJC2, DNAJC8, DPY30, DRAP1, ECE2, EDF1, EIF3CL, EIF4EBP3, EIF6, ELOF1, ELP6, EMC6, ERH, ESF1, EXOSC3, EXOSC4, FABP5,
FADD, FAM133B, FEN1, FIS1, GADD45GIP1, GINS2, GLRX2, GMNN, GNL2, GPATCH4, GPX4, GTF2F2, HAUS1, HAUS7, HMOX2, HRAS, HSPE1, HSPE1P3, IAH1, IER5L, IGHVII-30-43, ITGB1P1, LARP7, LOC102724594, LSM1,
LUC7L3, LY6D, LYAR, MAGOH, MANF, MEA1, METAP2, MGP, MNS1, MPHOSPH10, MRM3, MRPL15, MRPL16, MRPL17, MRPL18, MRPL22, MRPL24, MRPL27, MRPL36, MRPL39, MRPL46, MRPL47, MRPL51, MRPL55, MRPS23,
MRPS24, MRPS26, MSL3B, MT2A, MTFP1, NDUFA6, NDUFAF2, NDUFAF4, NDUFB9, NDUFS3, NEDD8, NENF, NGDN, NIFK, NME1, NOP16, NOP56, NPM3, NR2C2AP, NSMCE4A, NSRP1, NT5C, NTMT1, NUTF2, NXT1,
PAGR1, PAK1IP1, PCNA, PCP4, PDCD2L, PDCD5, PDRG1, PDXP, PFDN2, PFDN6, PHB1, PINX1, PKIB, PNP, POLR1C, POLR2F, POLR3K, POP7, PPIB, PPIH, PPP1R35, PQBP1, PSMA3, PSMC3, PSMG1,
PSMG3, PTPMT1, PYURF, RBMX2, RFXANK, RNF25, RP11-134F2.8, RP11-281O15.7, RP11-302B13.5, RP11-325O24.5, RP11-34P1.2, RP11-423H2.1, RP11-79P5.3, RP13-444K19.1, RP3-342P20.2, RP9, RP9P, RPL22L1, RPL26L1, RPL41P2, RPP21, RPS19BP1, RPSA2, RPSAP53, RWDD2B,
RWDD4P2, SAP18, SARNP, SDF2L1, SDHAF1, SELENOK, SELENOW, SERPINA3, SF3B6, SFXN4, SLC22A16, SLC35B1, SLC5A2, SLX9, SNRNP25, SNRPB2, SNRPD2, SNRPE, SNRPF, SNRPG, SNU13, SOD1, SRP14, SSB, SSBP1,
TAF12, TFF3, THAP7, TICAM2, TIMM10, TIMM17B, TIMM21, TIMM23, TMEM70, TMSB10, TOMM6, TRIAP1, TRMT10C, TRMT112, TSFM, TUBBP10, UBE2T, UPF3B, VKORC1, WBP4, WDR74, YAE1, ZCCHC17, ZNF511, ZNF593

Set: Straightforward Extraction High-Quality Glyoxal-Fixed GSE158177 1
Study: GSE158177
